Organism: Homo sapiens
Source: Harmonizome dataset CMAP Signatures of Differentially Expressed Genes for Small Molecules
Set type: small molecule perturbation
Association: gene-small molecule associations by differential expression of gene following small molecule perturbation
Measurement: gene expression by microarray

Increased expression (100):
- CD79B (CD79b molecule)
- SOX12 (SRY-box transcription factor 12)
- ATG3 (autophagy related 3)
- MRM1 (mitochondrial rRNA methyltransferase 1)
- PTPA (protein phosphatase 2 phosphatase activator)
- MAST2 (microtubule associated serine/threonine kinase 2)
- AKAP8L (A-kinase anchoring protein 8 like)
- DICER1 (dicer 1, ribonuclease III)
- LILRB3 (leukocyte immunoglobulin like receptor B3)
- TESK1 (testis associated actin remodelling kinase 1)
- ALS2CL (ALS2 C-terminal like)
- CAMK4 (calcium/calmodulin dependent protein kinase IV)
- ALOXE3 (arachidonate epidermal lipoxygenase 3)
- AQP9 (aquaporin 9)
- XIAP (X-linked inhibitor of apoptosis)
- LRCH4 (leucine rich repeats and calponin homology domain containing 4)
- SIGLEC7 (sialic acid binding Ig like lectin 7)
- CSF2RA (colony stimulating factor 2 receptor subunit alpha)
- IFNA14 (interferon alpha 14)
- GNG11 (G protein subunit gamma 11)
- COMT (catechol-O-methyltransferase)
- DDAH2 (DDAH family member 2, ADMA-independent)
- NT5M (5',3'-nucleotidase, mitochondrial)
- PDLIM5 (PDZ and LIM domain 5)
- CC2D1A (coiled-coil and C2 domain containing 1A)
- PMFBP1 (polyamine modulated factor 1 binding protein 1)
- KLHL24 (kelch like family member 24)
- SLC8B1 (solute carrier family 8 member B1)
- ZFHX2 (zinc finger homeobox 2)
- SMARCD1 (SWI/SNF related BAF chromatin remodeling complex subunit D1)
- TWF1 (twinfilin actin binding protein 1)
- SP140 (SP140 nuclear body protein)
- PPP5C (protein phosphatase 5 catalytic subunit)
- CFLAR (CASP8 and FADD like apoptosis regulator)
- KYNU (kynureninase)
- HEMK1 (HemK methyltransferase 1, mitochondrial release factors N(5)-glutamine)
- CPED1 (cadherin like and PC-esterase domain containing 1)
- CTNND1 (catenin delta 1)
- TNFSF14 (TNF superfamily member 14)
- NR2F6 (nuclear receptor subfamily 2 group F member 6)
- RGS10 (regulator of G protein signaling 10)
- NR4A3 (nuclear receptor subfamily 4 group A member 3)
- MAP2K6 (mitogen-activated protein kinase kinase 6)
- GPD2 (glycerol-3-phosphate dehydrogenase 2)
- TGFBR1 (transforming growth factor beta receptor 1)
- TMEM231 (transmembrane protein 231)
- DNAJB12 (DnaJ heat shock protein family (Hsp40) member B12)
- TBCD (tubulin folding cofactor D)
- ELL (elongation factor for RNA polymerase II)
- GM2A (ganglioside GM2 activator)
- PADI1 (peptidyl arginine deiminase 1)
- BMP1 (bone morphogenetic protein 1)
- FCER2 (Fc epsilon receptor II)
- PTBP3 (polypyrimidine tract binding protein 3)
- TRAFD1 (TRAF-type zinc finger domain containing 1)
- ZNF202 (zinc finger protein 202)
- SNTA1 (syntrophin alpha 1)
- PRKAR2A (protein kinase cAMP-dependent type II regulatory subunit alpha)
- GLIPR1 (GLI pathogenesis related 1)
- NFKBIB (NFKB inhibitor beta)
- CTC1 (CST telomere replication complex component 1)
- KIAA0753 (KIAA0753)
- PAFAH2 (platelet activating factor acetylhydrolase 2)
- WDR33 (WD repeat domain 33)
- MNMIP1 (manchette microtubule inner protein 1)
- ARL4C (ARF like GTPase 4C)
- ACOX1 (acyl-CoA oxidase 1)
- PDLIM7 (PDZ and LIM domain 7)
- ZSCAN16 (zinc finger and SCAN domain containing 16)
- CD24 (CD24 molecule)
- IL24 (interleukin 24)
- SIK1 (salt inducible kinase 1)
- MFSD11 (major facilitator superfamily domain containing 11)
- SCUBE3 (signal peptide, CUB domain and EGF like domain containing 3)
- ATP2A3 (ATPase sarcoplasmic/endoplasmic reticulum Ca2+ transporting 3)
- PLCG1 (phospholipase C gamma 1)
- TPM2 (tropomyosin 2)
- THBS1 (thrombospondin 1)
- NF2 (NF2, moesin-ezrin-radixin like (MERLIN) tumor suppressor)
- ZNF354A (zinc finger protein 354A)
- RASGRF1 (Ras protein specific guanine nucleotide releasing factor 1)
- PLPP3 (phospholipid phosphatase 3)
- SPSB3 (splA/ryanodine receptor domain and SOCS box containing 3)
- PAK4 (p21 (RAC1) activated kinase 4)
- ISG20 (interferon stimulated exonuclease gene 20)
- ZNF32 (zinc finger protein 32)
- ARHGAP25 (Rho GTPase activating protein 25)
- SULT1A2 (sulfotransferase family 1A member 2)
- TRAF1 (TNF receptor associated factor 1)
- ACTMAP (actin maturation protease)
- NPEPL1 (aminopeptidase like 1)
- STAB2 (stabilin 2)
- PLCB3 (phospholipase C beta 3)
- CLCN5 (Cl-/H+ antiporter 5)
- SPAG8 (sperm associated antigen 8)
- AMDHD2 (amidohydrolase domain containing 2)
- TLR4 (toll like receptor 4)
- UGGT1 (UDP-glucose glycoprotein glucosyltransferase 1)
- OR7E156P (olfactory receptor family 7 subfamily E member 156 pseudogene)
- ZCCHC24 (zinc finger CCHC-type containing 24)

Decreased expression (98):
- AAAS (aladin WD repeat nucleoporin)
- ADAMTS1 (ADAM metallopeptidase with thrombospondin type 1 motif 1)
- AHCTF1 (AT-hook containing transcription factor 1)
- AMBRA1 (autophagy and beclin 1 regulator 1)
- AP1G2 (adaptor related protein complex 1 subunit gamma 2)
- ARB2A (ARB2 cotranscriptional regulator A)
- ARFIP2 (ARF interacting protein 2)
- ARHGEF10L (Rho guanine nucleotide exchange factor 10 like)
- CAPN15 (calpain 15)
- CBLL1 (Cbl proto-oncogene like 1)
- CCZ1B (CCZ1B vacuolar protein trafficking and biogenesis associated)
- CDK5 (cyclin dependent kinase 5)
- CEBPE (CCAAT enhancer binding protein epsilon)
- CHAC1 (ChaC glutathione specific gamma-glutamylcyclotransferase 1)
- CLCN6 (Cl-/H+ antiporter 6)
- CORO7 (coronin 7)
- CPSF7 (cleavage and polyadenylation specific factor 7)
- CYP2R1 (cytochrome P450 family 2 subfamily R member 1)
- DAAM1 (dishevelled associated activator of morphogenesis 1)
- EDC3 (enhancer of mRNA decapping 3)
- EEF2KMT (eukaryotic elongation factor 2 lysine methyltransferase)
- EGLN2 (egl-9 family hypoxia inducible factor 2)
- EVL (Enah/Vasp-like)
- FAM50B (family with sequence similarity 50 member B)
- FGGY (FGGY carbohydrate kinase domain containing)
- FOXN2 (forkhead box N2)
- GALNS (galactosamine (N-acetyl)-6-sulfatase)
- GCA (grancalcin)
- GCC1 (GRIP and coiled-coil domain containing 1)
- GNA12 (G protein subunit alpha 12)
- GSTCD (glutathione S-transferase C-terminal domain containing)
- GTF2F2 (general transcription factor IIF subunit 2)
- HIPK1 (homeodomain interacting protein kinase 1)
- IFI6 (interferon alpha inducible protein 6)
- IL4R (interleukin 4 receptor)
- INHBE (inhibin subunit beta E)
- INPP1 (inositol polyphosphate-1-phosphatase)
- KDM5C (lysine demethylase 5C)
- LAX1 (lymphocyte transmembrane adaptor 1)
- LGR4 (leucine rich repeat containing G protein-coupled receptor 4)
- MACF1 (microtubule actin crosslinking factor 1)
- MACIR (macrophage immunometabolism regulator)
- MAGEF1 (MAGE family member F1)
- MAP3K20 (mitogen-activated protein kinase kinase kinase 20)
- METTL8 (methyltransferase 8, tRNA N3-cytidine)
- MINPP1 (multiple inositol-polyphosphate phosphatase 1)
- MON1B (MON1 vesicular trafficking associated B)
- NAGPA (N-acetylglucosamine-1-phosphodiester alpha-N-acetylglucosaminidase)
- NHLRC2 (NHL repeat containing 2)
- NOL6 (nucleolar protein 6)
- NT5DC3 (5'-nucleotidase domain containing 3)
- OTUD3 (OTU deubiquitinase 3)
- P2RY6 (pyrimidinergic receptor P2Y6)
- PAFAH1B2 (platelet activating factor acetylhydrolase 1b catalytic subunit 2)
- PBX3 (PBX homeobox 3)
- PCOLCE2 (procollagen C-endopeptidase enhancer 2)
- PEG3 (paternally expressed 3)
- PFAS (phosphoribosylformylglycinamidine synthase)
- PHACTR4 (phosphatase and actin regulator 4)
- PNPLA6 (patatin like domain 6, lysophospholipase)
- POLR1F (RNA polymerase I subunit F)
- PPP3R1 (protein phosphatase 3 regulatory subunit B, alpha)
- PRAF2 (PRA1 domain family member 2)
- PRKAR2B (protein kinase cAMP-dependent type II regulatory subunit beta)
- PTDSS2 (phosphatidylserine synthase 2)
- PTER (phosphotriesterase related)
- RAD54L2 (RAD54 like 2)
- RHOBTB1 (Rho related BTB domain containing 1)
- RHOF (ras homolog family member F, filopodia associated)
- RNASEL (ribonuclease L)
- RPAP2 (RNA polymerase II associated protein 2)
- SKIC2 (SKI2 subunit of superkiller complex)
- SLITRK5 (SLIT and NTRK like family member 5)
- SND1-IT1 (SND1 intronic transcript 1)
- SPATA2L (spermatogenesis associated 2 like)
- SPR (sepiapterin reductase)
- SREK1IP1 (SREK1 interacting protein 1)
- STIM1 (stromal interaction molecule 1)
- STRN4 (striatin 4)
- SUN2 (Sad1 and UNC84 domain containing 2)
- TERT (telomerase reverse transcriptase)
- TMA16 (translation machinery associated 16 homolog)
- TMEM156 (transmembrane protein 156)
- TMEM164 (transmembrane protein 164)
- TMEM254 (transmembrane protein 254)
- TOLLIP (toll interacting protein)
- TPCN1 (two pore segment channel 1)
- TRAPPC11 (trafficking protein particle complex subunit 11)
- TRDMT1 (tRNA aspartic acid methyltransferase 1)
- TSPAN13 (tetraspanin 13)
- TUBA3D (tubulin alpha 3d)
- TWIST1 (twist family bHLH transcription factor 1)
- TYW2 (tRNA wybutosine-synthesizing protein 2)
- VPS39 (VPS39 subunit of HOPS complex)
- ZDHHC18 (zDHHC palmitoyltransferase 18)
- ZNF212 (zinc finger protein 212)
- ZNF536 (zinc finger protein 536)
- ZNF580 (zinc finger protein 580)

Gene set: sirolimus-1162
